Organism: Rattus norvegicus
Source: Enrichr library DrugMatrix
Set type: genes differentially expressed in rat or human cells and tissues after a compound
Resource: https://ntp.niehs.nih.gov/drugmatrix/

Up-regulated or higher (296):
Cryab, Vdac3, Chst10, C1h11orf58, Bzw2, Slc25a3, Chchd3, Cox18, Mgat3, Hprt1, Park7, Gamt, Ube2j2, Atp5mf, Adamts1, Cby1, Ppp1r3c, Scp2, Mtus1, Smpd1, Gsta2, Araf, Cebpd, Casq2, Faap24,
Ankmy2, Depp1, Fhl2, Banf1, Adprhl1, Pdcd6ip, Mrps5, Baat, Ccng1, Gatad2b, Dnlz, Nnt, Inhbe, Atf3, Col4a1, Txlnb, Cdkn1a, Mlip, Tacr1, Rilpl2, G0s2, Mrpl16, Spink8, Mrps24, Lmod2,
Pdk4, Alas1, RT1-DMb, Pklr, Adora3, Mtx2, Mpc1, Pole4, Puf60, Pld2, Agpat1, Kcnt1, Cog2, Sdhd, Sgcb, Sephs2, Popdc2, Timm23, Csrp3, Itgb1bp2, Neurl2, Cox7b, Cox5a, Atp5po, Tigar,
Tle5, Schip1, Ccr5, Ptp4a3, Cops4, Ctdsp1, Glod5, Gstp1, Gfm1, Herpud1, Nedd8, Pxmp4, Egln3, Zfp36, Tfg, Rrad, Serf2, Clic2, Plpp7, Atp6v0e2, Pmpca, Cox17, Hmgn3, Unc119, Ldhb,
Kmt2b, Enc1, Dapk1, Eif4a1, Slc35f5, Fgf9, Isg20l1, Bri3, Hopx, Jun, Arf4, Odc1, Rxrg, Hspa8, Lyar, Fth1, Ttc19, Pabir1, Tnni3k, Pgm2, Pdk1, Rps15, Pdp1, Rpl6, Rpl39,
Psmb7, Tarbp2, Kcna2, Trim63, Acta1, Selenow, Mag, Card19, Rbm39, Slc2a4, Mrps23, Dennd5a, Lmcd1, Rpl29, Dlat, Pecr, Xirp1, Rexo2, Vps29, Hacd1, Akr1b1, Akt1, Cd36, Rgs2, Psmc4,
Osbpl9, Ctsh, Per1, Efnb3, Ap2m1, Mif, Tuba1b, Hrg, Pdlim3, Tmed2, Ntmt1, Rps17, Txnip, Nptxr, Idh3g, Atp5mc2, Ibsp, Gclm, Hikeshi, Cox6a2, Cavin2, Pcsk7, Ghdc, Ube2g2, Obscn,
Lamtor1, Ccdc126, Rpl12, Ttn, Ccl5, Rps3a, Dhrs7c, Bola3, Mrpl15, Rab29, Fmc1, Rbis, Tcea3, Tob2, Sert1, Anxa5, Nrbp1, Srrm2, St3gal5, Egr1, Jtb, Rtl8a, Golga7, Retsat, Bsg,
Srsf5, Dnajc15, Trak2, Ckap5, Swi5, Psmd12, Kgd4, Ivd, Camk1, Uqcrh, Ndufs2, Nipsnap1, Acot13, Vps25, Rhoc, Tpsb2, Slpi, Rps19, Uqcc2, Mapt, Ola1, Ywhah, Map2k5, Pcmtd2, Slc38a2,
Ypel3, Fos, Khdc4, Rpl32, Pla2g5, Isca1, Calm2, Tmem256, Slc4a1ap, Popdc1, S100a9, Cyp1b1, Alpk3, Atp5mc3, Mmp2, Rgs5, Enpep, Btg2, Cmbl, Tfrc, Ppp1cc, Asic3, Ppp4r3a, Rnaset2, Plin3,
Sar1b, Prdx2, Hspb8, Mcrip2, Abra, Ndufb8, Psmc2, Emc10, Mrps30, Naxe, Rasl10b, Eef1b2, Cxcl1, Auh, Psme1, Etfb, Egln1, Smad5, Tmem126a, Ndufb10, Cdc5l, S100a1, Coq3, Hltf, Arl6ip5,
Uqcrc2, Zfand6, Iftap, Dmac1, Fhl1, Vps51, Capn15, Ddc, Nlgn2, Med1, Ppp3r1, Sars1, Slc25a30, RGD1561181, Fabp4, Use1, Tmem223, Bola1, Ndufb11, Ifrd1, Tfam

Down-regulated or lower (304):
Wbp1l Pcca Cavin1 Psmd6 Acadm Arhgap21 Mgp Tpm4 Optn Snw1 Dync1li2 Uhrf2 Wdr83os Apoo Hspb6 Alas2 St3gal6 Col6a3 Trap1 Sdcbp Pgap6 Crat Tomm20 Hip1r Zeb1
Abcb10 Rela Hmgb1 Atp5f1d Prph Mfge8 Dock9 Cdv3l1 Arhgef7 Fgf1 Ccdc80 Chpt1 Mrps16 Gbe1 Acsl1 Rhot1 Akap17a Kiaa1191 Coq7 Ddx6 Rock2 Pgp Ckm Ece1 Tspan3
Amfr Rbbp7 Acox1 Prps1 Bpnt1 Tcp11l2 Stmn1 Tsc22d4 Atp5mc1 Zfx Ube2z Gja1 Cpd Zfp36l1 Rps11 Rpsa Ybx3 Sub1 Myadm Gpcpd1 Cox8b Amhr2 Lrrc4b Tpm1 Mdh2
Copa Pcolce Ube2b Igfbp5 Rpl23 Psme4 Canx Trpc4ap Phldb1 Pde4dip Pgk1 Cbx6 Rnasek Tns1 Usf2 Sptbn1 Nfib Inpp5a Csde1 Actn2 Mrps18a Kank1 Htra1 Ccdc141 Plcg1
Ccz1 Tjp1 Adam10 Anapc5 Tubb5 Atp5f1c Sox18 Napa Atp5pb Adi1 Pacc1 Rheb Ccnd2 Ppp3ca Ndufb7 Nfe2l1 Tsc22d1 Clpx Jup Usp5 Nme2 Kdelr1 Ccn2 Glul Arid2
Itga7 Pacsin3 Plpp3 Lum Hspb7 Dsp Cisd1 Cacna2d1 Immt Rps8 Clk3 Ubqln1 Snrpb Mxd4 Mrpl17 Arl2bp Plk2 Aifm1 Lypla2 Cdk11bl1 Hspe1 Acta2 Dcn Acaa2 Ddx27
Mrps35 Nrep Pdlim4 Chmp5 Acat1 Dab2ip Sypl1 Oas1k Htra3 Gars1 Sparc Igfbp6 Hrc Pecam1 Tmcc2 Tcp1 Coa5 Atp5f1a Ehd4 Cipc Btbd1 Ndufa5 Rps20 Cpt1b Sh3bgr
Tnfsf12 Sln LOC690109 Apln Ptgis Hspa5 Arl8b Mrpl43 Rbm18 Rhobtb2 Nisch Hnrnpa1 Lgals3bp Irf2bpl Cycs Phospho1 Dusp7 Rsad2 Dram2 Tpt1 Pts Sf3b2 Eln Pnpla2 Sorbs2
Ndufs7 Agl Bmpr1a Ehd2 Btbd2 Lrp1 Vdac2 Ndufa3 Snrpel1 Eef1g Tpm2 Col14a1 Gpx3 Psma6 Pkig Cidea Msl2 Ltbp4 Prkab1 Acadvl Nexn Ndufaf8 Id3 Penk Akr1a1
Ppp1r18 Cpne3 Abcf1 Tprg1l Ldb3 Atp6v1c1 Acss2 Pgam1 Btf3 Glrx3 Gnpat Wdr1 S100a16 LOC685548 Ybx1 RT1-Da Tgm2 Qki Hbs1l Tmod1 Sparcl1 Myh9 Samd9 Phlda3 Pcsk6
Rps10 Ldha Anp32e Mfn2 Klhl41 Acads Kpna3 Myl3 Irf7 Wsb2 Slc25a4 Usp2 Cyp51 Poglut3 Stat3 Slc25a20 Lamtor3 Gda Lgals3 Churc1 Decr1 Mrfap1 Ccni Mybpc3 Timp2
Pxmp2 Fam98a Jkamp Fam162a Gpc1 Timm8a1 Hmgn1 Ppp2ca Snx3 Txn1 Bckdk Cdc42 Ctbp1 Cd74 Cavin3 Atp1b1 Lamtor2 Ndufa10l1 Hk1 Rnf10 Sorbs1 Bckdhb Acadl Calm3 Ppp2r1b
Ndufb5 Plekhb2 Ptpn11 Fitm2

Gene list: Chlordiazepoxide-196 mg/kg in Water-Rat-Heart-5d
